Organism: Homo sapiens
Source: Harmonizome dataset Carcinogenome Chemical Perturbation Carcinogenicity Signatures
Set type: small molecule perturbation
Association: gene-small molecule perturbation associations by differential expression of gene following small molecule perturbation
Measurement: gene expression by L1000 assay

Increased expression (55):
HSPA1A, DDIT4, INPP4B, ABCC5, PPARG, CXCL2, UBQLN2, TRIB3, BAG3, FOSL1, HMOX1, HSPA1B, MLLT11, MAMLD1, TXNRD1, EGR1, DNAJB1, TRIB1, CBR3, PCK2, EZH2, HERC6, ADAM10, MYC, ANKRD10,
EPHA3, AMDHD2, PLCB3, EPHB2, TM9SF3, P4HTM, NUDT9, CCNA1, ABHD4, GALE, TRAM2, JMJD6, ANO1, LOC128125814, IGHMBP2, KLHL9, PRH1, ASNS, HERPUD1, KLHL27, DCUN1D4, MAP7, TERF2IP, MBOAT7, GTF2E2,
SLC75A1, VSTM4, TAC4, MTHFD2, NUP37

Decreased expression (51):
- CASP3 (caspase 3)
- CASP7 (caspase 7)
- GNAS (GNAS complex locus)
- ARID5B (AT-rich interaction domain 5B)
- COG2 (component of oligomeric golgi complex 2)
- MRPS2 (mitochondrial ribosomal protein S2)
- PCNA (proliferating cell nuclear antigen)
- DNAJC15 (DnaJ heat shock protein family (Hsp40) member C15)
- MTA1 (metastasis associated 1)
- RPS4Y1 (ribosomal protein S4 Y-linked 1)
- OXA1L (OXA1L mitochondrial inner membrane insertase)
- GRWD1 (glutamate rich WD repeat containing 1)
- TXNDC9 (thioredoxin domain containing 9)
- MSH6 (mutS homolog 6)
- SOX4 (SRY-box transcription factor 4)
- ELAC2 (elaC ribonuclease Z 2)
- KDM3A (lysine demethylase 3A)
- NT5DC2 (5'-nucleotidase domain containing 2)
- MAPK13 (mitogen-activated protein kinase 13)
- STMN1 (stathmin 1)
- TUBB6 (tubulin beta 6 class V)
- NISCH (nischarin)
- ID2 (inhibitor of DNA binding 2)
- CCNB2 (cyclin B2)
- BMP4 (bone morphogenetic protein 4)
- DNMT1 (DNA methyltransferase 1)
- HPS6 (HPS6 biogenesis of lysosomal organelles complex 2 subunit 3)
- MTFR1 (mitochondrial fission regulator 1)
- POGLUT1 (protein O-glucosyltransferase 1)
- SPEG (striated muscle enriched protein kinase)
- TBC1D31 (TBC1 domain family member 31)
- WBP4 (WW domain binding protein 4)
- ISOC1 (isochorismatase domain containing 1)
- IMMT (inner membrane mitochondrial protein)
- SKIC2 (SKI2 subunit of superkiller complex)
- FAM50B (family with sequence similarity 50 member B)
- PPRC1 (PPARG related coactivator 1)
- HIF1A (hypoxia inducible factor 1 subunit alpha)
- PLEKHA1 (pleckstrin homology domain containing A1)
- MAT2A (methionine adenosyltransferase 2A)
- MVP (major vault protein)
- ANAPC2 (anaphase promoting complex subunit 2)
- SLC35G2 (solute carrier family 35 member G2)
- FGFR4 (fibroblast growth factor receptor 4)
- MAGI1 (membrane associated guanylate kinase, WW and PDZ domain containing 1)
- PRPF4 (pre-mRNA splicing tri-snRNP complex factor PRPF4)
- PA2G4 (proliferation-associated 2G4)
- CEBPA (CCAAT enhancer binding protein alpha)
- ARHGEF2 (Rho/Rac guanine nucleotide exchange factor 2)
- DUSP14 (dual specificity phosphatase 14)
- NUP85 (nucleoporin 85)

Set: CRCGN014_HEPG2_3H:I14
sulforaphane 19.97 um perturbation at 3 h in HEPG2 (Carcinogenome)
